Organism: Homo sapiens
Source: Harmonizome dataset CMAP Signatures of Differentially Expressed Genes for Small Molecules
Set type: small molecule perturbation
Association: gene-small molecule associations by differential expression of gene following small molecule perturbation
Measurement: gene expression by microarray

Increased expression (100):
- ACADS (acyl-CoA dehydrogenase short chain)
- ACOX1 (acyl-CoA oxidase 1)
- ADTRP (androgen dependent TFPI regulating protein)
- ALCAM (activated leukocyte cell adhesion molecule)
- ALS2CL (ALS2 C-terminal like)
- APBB2 (amyloid beta precursor protein binding family B member 2)
- APBB3 (amyloid beta precursor protein binding family B member 3)
- APOE (apolipoprotein E)
- APP (amyloid beta precursor protein)
- APPBP2 (amyloid beta precursor protein binding protein 2)
- ATF6B (activating transcription factor 6 beta)
- ATG10 (autophagy related 10)
- ATOSB (atos homolog B)
- BABAM2 (BRISC and BRCA1 A complex member 2)
- BHLHE41 (basic helix-loop-helix family member e41)
- BMAL1 (basic helix-loop-helix ARNT like 1)
- BRD4 (bromodomain containing 4)
- CACNB1 (calcium voltage-gated channel auxiliary subunit beta 1)
- CASP9 (caspase 9)
- CD70 (CD70 molecule)
- CNOT4 (CCR4-NOT transcription complex subunit 4)
- COLQ (collagen like tail subunit of asymmetric acetylcholinesterase)
- CREM (cAMP responsive element modulator)
- CTSV (cathepsin V)
- CYP2D6 (cytochrome P450 family 2 subfamily D member 6 (gene/pseudogene))
- DEAF1 (DEAF1 transcription factor)
- DHRS11 (dehydrogenase/reductase 11)
- DHRS9 (dehydrogenase/reductase 9)
- DYNC2LI1 (dynein cytoplasmic 2 light intermediate chain 1)
- EGLN2 (egl-9 family hypoxia inducible factor 2)
- ERCC6 (ERCC excision repair 6, chromatin remodeling factor)
- ETV4 (ETS variant transcription factor 4)
- FAM149B1 (family with sequence similarity 149 member B1)
- GAA (alpha glucosidase)
- GIMAP5 (GTPase, IMAP family member 5)
- GLTP (glycolipid transfer protein)
- GPR27 (G protein-coupled receptor 27)
- HCAR3 (hydroxycarboxylic acid receptor 3)
- HCFC1R1 (host cell factor C1 regulator 1)
- HEXIM1 (HEXIM P-TEFb complex subunit 1)
- ICAM2 (intercellular adhesion molecule 2)
- IDH3G (isocitrate dehydrogenase (NAD(+)) 3 non-catalytic subunit gamma)
- IGHM (immunoglobulin heavy constant mu)
- INPP5E (inositol polyphosphate-5-phosphatase E)
- JUN (Jun proto-oncogene, AP-1 transcription factor subunit)
- JUP (junction plakoglobin)
- KCNA3 (potassium voltage-gated channel subfamily A member 3)
- KDM4A (lysine demethylase 4A)
- KLF6 (KLF transcription factor 6)
- KLF7 (KLF transcription factor 7)
- LPAR1 (lysophosphatidic acid receptor 1)
- LSM4 (LSM4 homolog, U6 small nuclear RNA and mRNA degradation associated)
- LSS (lanosterol synthase)
- MAP4 (microtubule associated protein 4)
- MICA (MHC class I polypeptide-related sequence A)
- MIIP (migration and invasion inhibitory protein)
- NDE1 (nudE neurodevelopment protein 1)
- NFKBIB (NFKB inhibitor beta)
- NUCKS1 (nuclear casein kinase and cyclin dependent kinase substrate 1)
- PBX2 (PBX homeobox 2)
- PCIF1 (phosphorylated CTD interacting factor 1)
- PDP1 (pyruvate dehydrogenase phosphatase catalytic subunit 1)
- PEG3 (paternally expressed 3)
- PEX26 (peroxisomal biogenesis factor 26)
- PEX5 (peroxisomal biogenesis factor 5)
- PGAP3 (post-GPI attachment to proteins phospholipase 3)
- PHACTR1 (phosphatase and actin regulator 1)
- PLA2G15 (phospholipase A2 group XV)
- PLK4 (polo like kinase 4)
- PLXNA1 (plexin A1)
- PNRC1 (proline rich nuclear receptor coactivator 1)
- QTRT1 (queuine tRNA-ribosyltransferase catalytic subunit 1)
- RB1 (RB transcriptional corepressor 1)
- RPA4 (replication protein A4)
- RREB1 (ras responsive element binding protein 1)
- RTEL1 (regulator of telomere elongation helicase 1)
- SBNO2 (strawberry notch homolog 2)
- SIGIRR (single Ig and TIR domain containing)
- SLC12A8 (solute carrier family 12 member 8)
- SLC23A2 (solute carrier family 23 member 2)
- SLC9D1 (solute carrier family 9 member D1)
- SLCO4C1 (solute carrier organic anion transporter family member 4C1)
- SMAD5 (SMAD family member 5)
- SORT1 (sortilin 1)
- SPN (sialophorin)
- SPR (sepiapterin reductase)
- SSBP1 (single stranded DNA binding protein 1)
- STK16 (serine/threonine kinase 16)
- SUPT3H (SPT3 homolog, SAGA and STAGA complex component)
- TAF15 (TATA-box binding protein associated factor 15)
- TAP2 (transporter 2, ATP binding cassette subfamily B member)
- TEX261 (testis expressed 261)
- TMEM184C (transmembrane protein 184C)
- UBOX5 (U-box domain containing 5)
- UTRN (utrophin)
- VPS33A (VPS33A core subunit of CORVET and HOPS complexes)
- ZER1 (zyg-11 related cell cycle regulator)
- ZNF324 (zinc finger protein 324)
- ZNF345 (zinc finger protein 345)
- ZNF76 (zinc finger protein 76)

Decreased expression (99):
- A1CF (APOBEC1 complementation factor)
- ABHD18 (abhydrolase domain containing 18)
- ACOT8 (acyl-CoA thioesterase 8)
- ALPK1 (alpha kinase 1)
- ANP32A-IT1 (ANP32A intronic transcript 1)
- APOLD1 (apolipoprotein L domain containing 1)
- ATP8B1 (ATPase phospholipid transporting 8B1)
- C8orf44 (chromosome 8 putative open reading frame 44)
- C8ORF60
- CCNT1 (cyclin T1)
- CCZ1B (CCZ1B vacuolar protein trafficking and biogenesis associated)
- CD52 (CD52 molecule)
- CD82 (CD82 molecule)
- CLDN15 (claudin 15)
- CLSPN (claspin)
- CPTP (ceramide-1-phosphate transfer protein)
- DDX54 (DEAD-box helicase 54)
- DECR2 (2,4-dienoyl-CoA reductase 2)
- DFFA (DNA fragmentation factor subunit alpha)
- DIP2A (DIP2 acetate--CoA ligase A)
- DNAJB2 (DnaJ heat shock protein family (Hsp40) member B2)
- DTX4 (deltex E3 ubiquitin ligase 4)
- EEF1A2 (eukaryotic translation elongation factor 1 alpha 2)
- EMSY (EMSY transcriptional repressor, BRCA2 interacting)
- FAAP24 (FA core complex associated protein 24)
- FKBPL (FKBP prolyl isomerase like)
- FLCN (folliculin)
- FOSB (FosB proto-oncogene, AP-1 transcription factor subunit)
- GINS4 (GINS complex subunit 4)
- GTF2H3 (general transcription factor IIH subunit 3)
- GUSBP3 (GUSB pseudogene 3)
- H2BC10 (H2B clustered histone 10)
- IFIT3 (interferon induced protein with tetratricopeptide repeats 3)
- IFNAR1 (interferon alpha and beta receptor subunit 1)
- IFT88 (intraflagellar transport 88)
- ITGA2 (integrin subunit alpha 2)
- KDM8 (lysine demethylase 8 (putative))
- KIAA0319L (KIAA0319 like)
- KIAA0894
- LARS1 (leucyl-tRNA synthetase 1)
- LDAF1 (lipid droplet assembly factor 1)
- LRFN4 (leucine rich repeat and fibronectin type III domain containing 4)
- LRRC37A3 (leucine rich repeat containing 37 member A3)
- LYPLA2P1 (LYPLA2 pseudogene 1)
- MAGEF1 (MAGE family member F1)
- MBTD1 (mbt domain containing 1)
- METTL2B (methyltransferase 2B, tRNA N3-cytidine)
- METTL8 (methyltransferase 8, tRNA N3-cytidine)
- MICOS10P1 (MICOS10 pseudogene 1)
- MKLN1 (muskelin 1)
- MLC1 (modulator of VRAC current 1)
- MYO5C (myosin VC)
- NHERF1 (NHERF family PDZ scaffold protein 1)
- NPIPB3 (nuclear pore complex interacting protein family member B3)
- NT5M (5',3'-nucleotidase, mitochondrial)
- PIGH (phosphatidylinositol glycan anchor biosynthesis class H)
- PIP5K1C (phosphatidylinositol-4-phosphate 5-kinase type 1 gamma)
- PIR (pirin)
- PITRM1 (pitrilysin metallopeptidase 1)
- PJA1 (praja ring finger ubiquitin ligase 1)
- POLA2 (DNA polymerase alpha 2, accessory subunit)
- POLH (DNA polymerase eta)
- PRKCZ (protein kinase C zeta)
- PRRG4 (proline rich and Gla domain 4)
- PTCD2 (pentatricopeptide repeat domain 2)
- PTDSS2 (phosphatidylserine synthase 2)
- RABL6 (RAB, member RAS oncogene family like 6)
- RFWD3 (ring finger and WD repeat domain 3)
- RNF125 (ring finger protein 125)
- RPL23AP32 (ribosomal protein L23a pseudogene 32)
- S1PR4 (sphingosine-1-phosphate receptor 4)
- SENP7 (SUMO specific peptidase 7)
- SETD1A (SET domain containing 1A, histone lysine methyltransferase)
- SH2D3C (SH2 domain containing 3C)
- SIK1 (salt inducible kinase 1)
- SLC27A5 (solute carrier family 27 member 5)
- SLC39A7 (solute carrier family 39 member 7)
- SNRPN (small nuclear ribonucleoprotein polypeptide N)
- SPAG1 (sperm associated antigen 1)
- STARD8 (StAR related lipid transfer domain containing 8)
- SUZ12P1 (SUZ12 pseudogene 1)
- TBXAS1 (thromboxane A synthase 1)
- TMA16 (translation machinery associated 16 homolog)
- TRMT2B (tRNA methyltransferase 2B)
- TTPAL (alpha tocopherol transfer protein like)
- UNKL (unk like zinc finger)
- WT1-AS (WT1 antisense RNA)
- WWC2 (WW and C2 domain containing 2)
- XAB2 (XPA binding protein 2)
- XPNPEP3 (X-prolyl aminopeptidase 3)
- ZBTB44 (zinc finger and BTB domain containing 44)
- ZFTA (zinc finger translocation associated)
- ZNF264 (zinc finger protein 264)
- ZNF426 (zinc finger protein 426)
- ZNF551 (zinc finger protein 551)
- ZNF652 (zinc finger protein 652)
- ZNF721 (zinc finger protein 721)
- ZNF768 (zinc finger protein 768)
- ZNF91 (zinc finger protein 91)

Gene list: amitriptyline-1865
